Organism: Homo sapiens
Source: Harmonizome dataset NIBR DRUG-seq U2OS MoA Box Gene Expression Profiles
Set type: drug perturbation
Association: gene-drug perturbation associations by differential expression of gene following drug perturbation
Measurement: gene expression by RNA-seq

Increased expression (14):
- SERP1 (stress associated endoplasmic reticulum protein 1)
- CIB1 (calcium and integrin binding 1)
- RPL37 (ribosomal protein L37)
- PPDPF (pancreatic progenitor cell differentiation and proliferation factor)
- FKBP1A (FKBP prolyl isomerase 1A)
- NT5DC2 (5'-nucleotidase domain containing 2)
- CDC20 (cell division cycle 20)
- RPL11 (ribosomal protein L11)
- PGP (phosphoglycolate phosphatase)
- TUBA1B (tubulin alpha 1b)
- UCK2 (uridine-cytidine kinase 2)
- NUDT21 (nudix hydrolase 21)
- UQCR10 (ubiquinol-cytochrome c reductase, complex III subunit X)
- RPL30 (ribosomal protein L30)

Decreased expression (5):
- SMCHD1 (structural maintenance of chromosomes flexible hinge domain containing 1)
- RTN3 (reticulon 3)
- PIGQ (phosphatidylinositol glycan anchor biosynthesis class Q)
- ABHD5 (abhydrolase domain containing 5, lysophosphatidic acid acyltransferase)
- USP3 (ubiquitin specific peptidase 3)

Gene set: BB-94-HN41_0.01uM
Dose=0.01uM, N-(1-cyclohexyl-2,3-dimethyl-5-oxopyrazol-4-yl)-12-(trifluoromethoxy)-3-oxa-4-azatricyclo[8.4.0.02,6]tetradeca-1(10),2(6),4,11,13-pentaene-5-carboxamide, SMAD-1 inhibitor targeting SMURF1 (Novartis, 92131113)
Link: https://pubchem.ncbi.nlm.nih.gov/compound/92131113
